Oil Pinus Koraiensis Pinecones GSE137480 1
Homo sapiens, Enrichr library RNAseq Automatic GEO Signatures Human

Study: GSE137480
Set type: genes differentially expressed between conditions of a GEO RNA-seq study

Up-regulated or higher (250):
TXNRD1, ACSS2, ALDH3A1, COA6, SEC24D, TRIM16L, RBM47, ATF4, SLC12A6, HPDL, FDFT1, IFRD1, ABCC3, NRG4, CTSD, RCN1, NQO2, CPT1A, NUPR1, MGAT4B, SULT1A1, PRDX1, ACOT13, NPR3, CPNE1,
AP000769.1, DHCR7, LYPD3, WBP2, ECH1, SLC7A11, MTMR2, ACAT2, DPY19L1, SIK1, ITGA5, JAKMIP3, FKBP4, NRDC, CKAP4, EIF4EBP1, BLVRB, GSTP1, IMPA2, PC, G6PD, C11orf86, RHOQ, SLC48A1, KIAA0930,
PDK4, SQSTM1, TRAPPC5, NEIL3, NRCAM, TDP2, SACK1A, EPGN, FDPS, CTSC, PLIN4, AKR1C2, KYNU, RAP1GAP, ECE1, ABCC2, CYP1B1, SULT1A4, IGF2R, ABCC1, PSME4, UPP1, CSF1, CCDC77, TMEM63B,
GOLGA2, NR0B1, RP11-443P15.2, PIR, HSP90AA1, PGRMC1, TALDO1, PTGR1, OSGIN2, IL17RC, VAPA, CBS, LRP8, SOCS3, YARS1, FECH, ALAS1, MSC, ATP7A, LRP4, PLA2G12A, SLC7A5, PTP4A1, ASPH, ELOVL6,
HM13, ITGAV, SLC6A6, HTATIP2, BLVRA, NQO1, MGST1, IARS1, IER3, UBAP1, ASNS, AGFG1, SMARCA1, MFF, SERPINE2, TNFRSF11B, SRXN1, B4GALNT1, CLCN3, NHSL3, MRC2, AHCYL1, GLA, FTL, TFPI,
EYA4, CA12, CTSL, PPP1R2, NEU1, SLC1A5, EPHX1, GPC1, PANX2, STXBP1, UNKL, AZI2, FGFRL1, HHIPL2, CD36, YIF1A, ACADVL, PSMD14, AKIRIN2, CHMP1B, RAB10, DTWD1, FASN, OAZ1, ANXA1,
PTGES3, TKT, AARS1, SEL1L3, PREX1, SPATS2, SEC13, TXN, MAGED2, CD55, IL20RB, CMBL, SURF4, ID1, MCOLN1, PLPP2, IDH1, MCC, PPARG, UBE2H, CAT, SESTD1, HSPB8, HECW1, EMC3,
PCOLCE2, CPM, EPAS1, PHGDH, NRP2, C1S, UGDH, CBR1, TSKU, MAP2, PMAIP1, PGD, GCLC, SOAT1, CCNYL1, LTBR, KDM5B, SLC3A2, BCL6, ASAP3, ALDH3A2, NID2, AKR1C1, ABCB6, PYCR1,
TRIM16, TMEM37, C1RL, NDFIP1, GCLM, ZNF469, TGFB1, PPDPF, AL513122.2, FTH1, ENG, AKR1B1, GSR, LITAF, ST3GAL4, AKR1C3, AIFM2, NXPE3, TMED5, TLR6, SERPINE1, CCPG1, SLC7A2, BTG1, TFE3,
PMP22, CLIP4, GFPT2, COL4A3, ME1, PVR, HIF1A, MAFG, ALDH2, HMOX1, FAM114A1, SRGN, HTRA3, ZSCAN31, PSAT1, ACLY, SIGMAR1, GARS1, TPST1, SNAI1, POR, GOLGA5, PSAP, NCKAP1, TNFRSF1A

Down-regulated or lower (250):
GMFB, PDE3A, CD47, RP11-977G19.10, NCAPH, MT1X, INTS13, LUC7L2, LMNB1, SORD2P, PCSK1, SORL1, NEURL1B, TRIM13, JPT2, ANXA3, NUCKS1, RP11-673C5.1, ITGB4, SNRNP25, TNFAIP8, SRSF3, SUPT16H, MITF, SHOX,
CKB, ESPN, TK2, TPD52, HEPACAM, CSRP1, MMP24, MSL1, SLF1, WNT7B, MYL6, PTPRR, C5orf63, YWHAH, STK38, DEPDC7, TXNIP, FOXP1, VIT, ZNF521, NUAK1, EWSR1, PXDN, SMC1A, SNRPG,
PRSS23, PMEPA1, GNG11, OSBPL10, DSP, TMEM106C, CAV1, CA9, FHL2, MTHFD1L, LIMCH1, KRT17, HNRNPM, DIO2, CTTNBP2NL, NPTX1, CYTH3, VIPR1, LPP, DHFR, CNN2, ARHGAP18, RHOBTB2, FGF18, MAFF,
STEAP4, KIF18B, F2R, PTMA, SH2D4A, GDPGP1, CPA4, TM7SF3, GSN, CNOT1, VPS37B, BIRC5, RBM3, FZD6, RP11-641D5.1, RBMX, MYL9, POLR2L, PRR11, KRT18, GGCT, NASP, MEPCE, RPS3A, PIEZO2,
POLA1, TCP11L1, MYLK3, ARID5B, KRT10, EZR, H2AC6, PLEKHA3, NPM1P40, ATP5IF1, COX20, PEG10, HSPA8, TMSB4X, NEDD9, SVIP, KRT8, ALPP, SLC25A4, HDGF, GDA, ARHGAP15, MOB3B, EPPK1, SPOCK1,
TLN2, PPL, FUS, S100A4, VCL, FLNA, NFIB, FGF23, EFNA1, POLE, DEK, KCNJ2, COL5A1, TNS4, ATAD1, SCN1A, OLFML2A, TRIM37, NUDT21, HMGB2, PLAC8, SAE1, A2M, VGLL3, TPM1,
PBX1, TBX18, SRSF1, ECT2, TPM2, PPP1R12A, PTMS, ALDH1B1, FAU, TPM4, STMN1, CRIP1, FN1, RHOBTB3, ROCK2, GPM6A, MT1E, POU3F3, CCN5, IFITM2, GAS1, BIRC3, HACD2, DDAH1, SPARC,
FAIM, CAST, WDR1, MUC1, TICRR, KIAA1217, CPLANE1, DSEL, TANGO6, LAMA1, SFPQ, MCM7, CDC42EP3, OTULINL, CNNM2, ZWINT, CDCA7L, ANXA8, DAG1, SFMBT2, CFL1, MYH9, HP1BP3, PEAK1, GPRC5A,
HPD, SAFB2, MTATP6P1, CFB, PODXL, EML4, CLK1, GPX1, OLR1, BEX3, SAFB, TPRN, ZBED1, FANCI, LYPD1, CRISPLD1, DENND5B, TAF1, ALPI, ACTB, DPYSL3, LRRC37A4P, SMARCC1, MISP, CTPS1,
TAX1BP3, ACTG1, LATS2, KCNJ15, CRABP2, KCNJ3, HEG1, ANXA8L1, KRT80, MYPN, CGN, PHLDB1, PTEN, COX4I1, HMGN2, GRAMD2B, TCIM, CALM2, RIMKLB, GRB7, KANK4, PDXK, RPS6KA6, NCOA5, ARL6IP1
